SMARCB1 KD human GSE35909 sample 1419
Homo sapiens, Enrichr library Gene Perturbations from GEO

Study: GSE35909
Set type: genes differentially expressed after knockdown, knockout, mutation or overexpression of the named gene
Resource: http://www.ncbi.nlm.nih.gov/geo/

Up-regulated or higher (311):
CALM2, COX6C, SPP1, PSMA4, SLIRP, SYNCRIP, ALDOC, KRT8, ATP6V1E1, NEDD8, TMED3, LRATD2, RPL27, TXNDC17, ILF2, RNASET2, HIGD1A, STRA13, KAT14, DPPA5, PSMA6, TXNDC12, CCND1, TMBIM6, HMGCS1,
L1TD1, H2AC18, NLRP2, GNPDA1, PTMA, PRDX1, RNF167, TXN, ITLN2, ATP6V0E1, SEPHS1, ZMPSTE24, RAB7A, GSPT1, TMEM14B, UGP2, GTPBP4, AIDA, SDF2L1, ATP6V1A, RPP21, EMC7, ZSCAN10, CCT8, ACTL6A,
PSMC1, BCAP31, SCG5, PRICKLE4, ERRFI1, PPT1, NDUFS5, ITGB1, HSPA8, DNAJB6, COX7C, HMGN1, NUDC, RPL21, RAB5IF, PLAAT3, CCT2, DAD1, CAP1, UCA1, PDZD4, UQCRBP1, SLC2A1, TUBB2A, SS18L2,
RBM47, RNA28S5, RPL19, RASL11B, CSTB, UCHL1, ARMCX2, RPS21, AIMP2, EPCAM, PDCD6, POLR2F, EBNA1BP2, RPN1, CEBPZ, REXO2, HMGCR, POLR2H, PELO, MRPL36, SLC39A1, PPIH, MLLT11, RPS17, PSMB2,
BEX3, SEC61B, HSPE1, RPS27A, PRR13, MSH6, SLC25A39, IER3, HSD17B4, SDHB, RNA18S5, PGM1, ATP5PD, PODXL, MT2A, CFL1, NOP10, MT1E, CKS1B, DNAJA1, MT1F, NANOG, CNOT11, SELENOF, HCFC1,
CRLS1, RPL36AL, POLR2G, HSP90AA1, TMED10P1, SLC2A3, SCD, TMED5, DPPA4, MAPK6, RPS24, MRPL33, SNRPG, TOMM5, HSP90B1, CDC20, TSLIG3A, RPL24, MKRN1, MANF, MT1X, RPL31, GTF2A2, EMG1, SQSTM1,
MORF4L2, ZNF770, PSMB5, RPS26P11, PCBP1, EZR, DNAJB11, SPINT2, H2AC6, NDUFA3, SET, NDUFA8, SUCLA2, RNU6-1, VAMP8, SEC61G, MDH1, HENMT1, AK4, GLO1, DNMT3B, MRS2, UQCRQ, SNAR-A1, TMEM258,
TUBB2B, MRPS17, NDN, MALSU1, CKS2, SPCS1, ANP32B, EIF4G2, SNRPB2, PPA1, GNL2, PSMA5, NSA2, BTF3, NUDT5, EIF4E2, MRPL37, SNORD3D, CDH1, UTP6, PPIAL4A, LAPTM4B, POLR3G, MIF, GLIPR1L1,
OSTC, TSR2, MT1A, WBP2, UTP11, TRMT112, CDC37, NDUFA1, SF3B4, PTBP2, MRPL51, SFT2D1, TFRC, COX5A, FLVCR1-DT, ID1, FTL, COX7A2, IMP3, MYL12B, DHX15, RPL26, HSP90AB1, DNAJC8, YARS2,
SPRY2, GJA1, TMEM147, RPL10A, AURKAIP1, POMP, VDAC3, KRTCAP2, MT1G, KCNK12, GLMP, H2BC12, VSNL1, RAB25, MDH2, RBPMS2, CISD1, ARPC5, S100A10, PCNT, RNU6-15P, SNRPF, CHCHD2, NUCLEOLIN, FSCN1,
GSTO1, SF3B6, CD81, GLDC, PSMB1, ATF4, LDHA, DDX47, NSUN2, SUMO2, PGRMC1, NDUFAB1, CFAP95, ID3, CLEC2D, SEMA6A, TOMM6, BAMBI, PTGES3, CCND2, JARID2, PRDX4, GDF3, UQCRHL, SUMO3,
H2AZ1, SOD1, TBCA, SC5D, MGST3, SAT1, COX4I1, RPS7, MT1M, RPS28, COMMD7, FKBP4, SCNN1A, CGNL1, NT5C2, ALKBH5, DPPA3, NOL7, SUZ12, PDHB, RPS15A, EIF4A2, DPM1, HNRNPAB, SLC7A3,
HESX1, GAL, EIF5A, ACTG1, RARS1, CTNNA1, PSMD12, PSMC2, UQCRH, LAMTOR2, TRIML2

Down-regulated or lower (289):
QRFPR, SLC44A4, LSM4, GJC1, CDAN1, OCIAD1, H1-0, PABPC1, BTG1, PARK7, BMS1P1, RARRES2, NDUFS8, BCYRN1, ZNF394, ZNF69, CBS, GNAS, METTL21A, SH3BP4, PCLAF, TUBA1B, CALM3, ANXA2P2, ZMAT3,
RPL11, BOD1, FEZ1, PNPT1, C12orf57, NLRP8, MAGT1, HNRNPA1P10, H1-10, DPYSL3, EEF1G, ARL16, HSD17B7, LIN28A, RPL13AP5, RPL3, PDE4C, SRSF7, GNB1, TUBA1C, ATP5F1B, PCBP2, ALPP, CDH2, RPS23,
SHPK, RPL8, GPC4, XTBD1, TXNIP, AP1S2, FAM50A, IL10, CEBPB, DCTN2, TENT5B, PLS3, MFGE8, GOLGA6L6, IL18, FARSB, E2F2, ATP5F1A, UBB, NREP, SHMT2, ZNF486, POLE3, CDCA7, DAPP1,
NME4, HS3ST3A1, RN7SL1, PGD, RPL7L1, RACK1, PROM1, ZIC2, MSH3, LOC729603, SEPTIN9, CST3, RPL13AP20, YWHAH, CFAP74, ZDHHC8, SLC25A6, SHCBP1, RPL35, SOX2, ZNF652, CHN1, ALDH9A1, PDPN, COX8A,
LOC100128288, RAMP2-AS1, BRD2, MCMDC2, RPS5, CDK4, TMEM51, COA8, TOMM20, ZNF674, LILRB3, MAF, ORC6, CCDC14, H3-3A, BLZF1, ASNS, CNN3, CSNK1G2, AIRE, KCNH6, TEAD2, MARCKS, ADA, COX5B,
USP49, CNTNAP2, RPL13A, RPS8, SLC25A51, SLC16A12, INHBE, DDIT4, CYB5R3, RPLP1, ABRAXAS1, ARID1A, ENSA, LRRC74BNL, PHGDH, NOP53, EIF3I, PIK3R2, SNURF, LAMA5, PPA2, LITAF, EMD, RPL13AP3, POFUT1,
H4C3, SARS1, ASAP3, QARS, TCAF1, CEP19, FLOT2, EIF1, PSAT1, BASP1, TKT, MYH10, WDR54, RPS10, RPL18, ZNF14, AOC4P, EVL, SMS, YARS1, DERA, RPS9, DARS1, SLC25A3, BTBD2,
GPC3, CHRNA5, AP2M1, DUSP19, TPI1, ALPL, CIRBP, ZNF430, TMEM267, MCM8, VASH2, SEPTIN2, CPSF4, PRXL2A, SRP14, SNHG6, CFAP418, SLC37A4, RPL22, LINC01018, RPL15, SNRPN, USP13, HNRNPA1P33, CD99L2,
GABPB2, CCNI, LMOD3, RPS12, RPRM, IRX2, ZNF549, AIF1L, TYMS, DCXR, DNAJC28, ADM, RPS2, SGSM2, KPNB1, FKBP14, ZNF876P, ENO1, INIP, TUBA1A, TMEM17, LRRC37BP1, AP2S1, RPL13AP6, XPNPEP3,
COXFA4, ZIC3, EIF3L, SLC71A3P, SLC66A3, ERAP2, CDK2AP1, SNHG32, FAM53C, HYPK, PRODH, TUBB3, TRIB3, LILRB1, CKB, LRRFIP1, FRAT2, IGFBP2, AUTS2, NBPF9, TMSB15A, SLC25A5, EEF2, YWHAQ, SRSF6,
DMC1, GARS1, DDX51, RPS14, RPSA, TFAP2A, REEP6, MARCKSL1, LMO4, RPL27A, POM121C, C2orf69, ASS1, SNHG1, TRMT5, AKR1D1, ALDH7A1, VIM, CREB1, TPT1, PDCD7, RPS19, SOX21, YBX1, NAP1L4,
FKTN, HNRNPD, ITPK1-AS1, RPS18, ATIC, EPB41L4A-AS1, ZNF738, RPL4, STC2, ASH2L, RPS15, PTBP1, DEGS1, PABPC4
